CPC014 A549 24H-c247-10.0
Homo sapiens, Enrichr library LINCS L1000 Chem Pert

Set type: genes differentially expressed after treatment with a drug or compound
Resource: https://clue.io/

Up-regulated or higher (69):
- SFRP1 (secreted frizzled related protein 1)
- PLEKHH3 (pleckstrin homology, MyTH4 and FERM domain containing H3)
- KIAA0509
- NEU2 (neuraminidase 2)
- IGHM (immunoglobulin heavy constant mu)
- KAT8 (lysine acetyltransferase 8)
- ARID4B (AT-rich interaction domain 4B)
- DSG2 (desmoglein 2)
- UBR7 (ubiquitin protein ligase E3 component n-recognin 7)
- DNMT1 (DNA methyltransferase 1)
- HUNK (hormonally up-regulated Neu-associated kinase)
- NPRL3 (NPR3 like, GATOR1 complex subunit)
- TM4SF1 (transmembrane 4 L six family member 1)
- MAPKBP1 (mitogen-activated protein kinase binding protein 1)
- CHD5 (chromodomain helicase DNA binding protein 5)
- EHD2 (EH domain containing 2)
- DUSP6 (dual specificity phosphatase 6)
- PTGDR (prostaglandin D2 receptor)
- NAXD (NAD(P)HX dehydratase)
- TMEM109 (transmembrane protein 109)
- PPIA (peptidylprolyl isomerase A)
- STX1A (syntaxin 1A)
- BLTP2 (bridge-like lipid transfer protein family member 2)
- IQSEC3 (IQ motif and Sec7 domain ArfGEF 3)
- ITCH (itchy E3 ubiquitin protein ligase)
- CDC14A (cell division cycle 14A)
- SLC26A1 (solute carrier family 26 member 1)
- GCLC (glutamate-cysteine ligase catalytic subunit)
- DNTTIP2 (deoxynucleotidyltransferase terminal interacting protein 2)
- P2RY2 (purinergic receptor P2Y2)
- DBI (diazepam binding inhibitor, acyl-CoA binding protein)
- IL22RA1 (interleukin 22 receptor subunit alpha 1)
- B9D2 (B9 domain containing 2)
- NR0B1 (nuclear receptor subfamily 0 group B member 1)
- LAMB4 (laminin subunit beta 4)
- EIF4B (eukaryotic translation initiation factor 4B)
- ATP2B1 (ATPase plasma membrane Ca2+ transporting 1)
- DNM1L (dynamin 1L)
- PMVK (phosphomevalonate kinase)
- HUS1 (HUS1 checkpoint clamp component)
- LOX (lysyl oxidase)
- EDEM1 (ER degradation enhancing alpha-mannosidase like protein 1)
- IGF1R (insulin like growth factor 1 receptor)
- DDX4 (DEAD-box helicase 4)
- KDM6A (lysine demethylase 6A)
- CCL17 (C-C motif chemokine ligand 17)
- PATJ (PATJ crumbs cell polarity complex component)
- NR2E3 (nuclear receptor subfamily 2 group E member 3)
- PRPF4 (pre-mRNA splicing tri-snRNP complex factor PRPF4)
- RAP2A (RAP2A, member of RAS oncogene family)
- AAK1 (AP2 associated kinase 1)
- PPFIBP2 (PPFIB scaffold protein 2)
- ETV2 (ETS variant transcription factor 2)
- DLGAP4 (DLG associated protein 4)
- SCYL3 (SCY1 like pseudokinase 3)
- OPRM1 (opioid receptor mu 1)
- XK (X-linked Kx blood group antigen, Kell and VPS13A binding protein)
- ANP32E (acidic nuclear phosphoprotein 32 family member E)
- PRAMEF11 (PRAME family member 11)
- FYN (FYN proto-oncogene, Src family tyrosine kinase)
- NR0B2 (nuclear receptor subfamily 0 group B member 2)
- TRMT13 (tRNA methyltransferase 13)
- NUP210 (nucleoporin 210)
- IL16 (interleukin 16)
- VAMP2 (vesicle associated membrane protein 2)
- DUSP26 (dual specificity phosphatase 26)
- CCP110 (centriolar coiled-coil protein 110)
- KDM5B (lysine demethylase 5B)
- DNAJC6 (DnaJ heat shock protein family (Hsp40) member C6)

Down-regulated or lower (53):
ABCA2 ABCA6 ABHD2 ADAMTS2 ADAMTS9 ADCK2 ADD3 ADGRB3 ARG2 ASF1B ASS1 ATXN7L1 BID BTC BTG3 CACNA1I CALM1 CCND3 CD8B CDK10 CEACAM5 CEP135 CEP83 CERS4 CLN3
DCAF13 DDX27 DKK3 DUSP7 DYNC2LI1 ECEL1 ENG ESS2 FAM120A FMO5 GABRA4 GCAT GM2A GP2 GP9 GRB10 HADHB HCG4 HMBS IL1R1 LINC03124 PPIB PPID RAB27A RAB3A
SLC25A16 UTP25 ZNF862
